Set: Cadmium Chloride-2 mg/kg in Saline-Rat-Kidney-14d
Species: Rattus norvegicus
Database: Enrichr library DrugMatrix
Set type: genes differentially expressed in rat or human cells and tissues after a compound
Resource: https://ntp.niehs.nih.gov/drugmatrix/

Up-regulated or higher (309):
Kgd4, Urod, Slc25a10, Crocc, Cltrn, Rps10, Bpnt1, Rbbp6, Crym, Impact, Use1, Lrpprc, Xpo7, Zfp36, P4hb, Ptcd3, Fhl1, Cryab, Mcrip2, Bri3, Slc37a4, Tmlhe, Echs1, Ndufb8, Ephx1,
Lamtor1, Mfn2, Mpp1, Prdx1, Slc25a33, Cyb561, Upb1, Azgp1, Ctsl, Abcc4, Cisd1, Rbm10, Depp1, Cyb5a, Nudt4, Sparcl1, Akr1b1, Pgap2, Mgat4b, Hmox1, Rack1, Enpep, Ppp2ca, Cmbl, LOC679725,
Nedd4l, Gpbp1, Hnrnpm, Glul, Ephx2, Serp1, Arhgap18, Nrbp2, Mtarc1, Slc44a4, Grn, Hnrnpk, Ivns1abp, Slc48a1, Dab2ip, Cyp2e1, Acaa1b, Tmed9, Cops4, Pck1, Plat, Snrpel1, Mrpl18, Arl2bp, Mfn1,
Tmed2, Rpl32, Usp2, Kansl2, Man2c1, Stradb, Rpl10, Pccb, Rheb, Emc10, Chd1l, Sds, Nnt, Spcs3, Rbm39, Ppp1r1a, Minpp1, Cnot10, Npc2, Cox7b, Itgav, Rab17, Tmed7, Churc1, Cd63,
Acadl, Adora3, Psma5, Nlgn2, Odc1, Wls, Gk, Rps20, Tprg1l, Psma6, Smad5, Phb2, Dsp, Rbp1, Pnp, Acp2, Cnppd1, Klf9, Unc50, Tmem82, Acox1, Inmt, Spp1, Ldhb, Fahd2a,
Tmem252, Psmc2, Cebpd, Bbs2, Gclm, Tns1, Ftcd, Rab11a, Ahcy, Etnk1, Hrg, Cdc42, Aldh3a2, Gstm1, Atp6ap2, Thnsl2, Anp32e, Slco4a1, Amacr, Npm1, Rps3a, Cubn, Ndufb10, Ppfibp1, Fth1,
Rap1gap, Rraga, Per1, Adh1c, Vnn1, Ankrd13c, Rpl10a, Egf, Ostf1, Gnmt, Lamp1, Atp5mc2, Rbis, Arl1, Mgst1, Klk1b3, Lypla2, Uck1, Slc25a3, Pgrmc1, Son, Glyatl2, Slc12a2, Bckdhb, Cdo1,
Swi5, Cdhr5, Sypl1, Tmem167b, Maf1, Tsc22d3, Ldha, Pttg1ip, Nipsnap1, Ppp1cb, Psmb3, Itpa, Srsf5, Aldh6a1, LOC120101643, G6pc1, Tst, Msl2, Tacstd2, Selenbp1, Eif2s1, Vps25, Cdkn1c, Gamt, Pdia3,
C1qc, Sptbn1, Prodh2, Ap2m1, Acaa2, Pbld1, Txnip, Abcb6, Bola1, Ddc, Fah, Atp6v1c2, RGD1564906, Ctsh, Gchfr, Rps6, Klc4, Rpl39, Kiaa1191, Dcn, Nedd8, Pgam1, Psmg1, Ppp1cc, Fmo5,
Dhtkd1, Haao, Prodh1, Tspan12, Ints14, Tmed10, Tmt1a, Echdc2, Rnf128, Slc38a2, Tent2, Dpp4, Osgin1, Pnpla2, Atp5pb, Sub1, Fam98a, Ppp1r1b, Aspg, Ugt2b7, Fmo1, Gdf15, Calm3, Sf3b2, Sdcbp,
Rpsa, Hprt1, Myh9, Cp, Smagp, Dhrs11, Tmed4, Slc7a12, Mesd, Wdr13, LOC100125365, Dpyd, Hnrnpa1, Slc22a19, Slc22a12, Nudt16, Jade1, Epcam, Ece1, Lmbrd1, Mtarc2, Rab24, Gsta2, Eif3h, Ntaq1,
Rps15, Cr1l, C1h11orf58, Ip6k1, Cox5a, Id1, Cwc27, Rps8, Pld1, Gstp1, Emc3, Ltap1, Agrn, Tceal9, Sult1a1, RT1-DMb, Baiap2, Xylb, Acy1, Rpl23, Cdv3l1, Tcp1, Sostdc1, Ezr, Clk4,
Psmc1, Eif4a1, Tpt1, Mat2b, Slc22a7, Vdac2, Bex3, Calm2, Plpbp

Down-regulated or lower (291):
Rdh16, Pcbp1, Tagln2, Ssr2, Trappc1, Cavin1, Immt, Tmem183a, G0s2, Cxcl12, Igsf11, Slc39a8, Espn, Calb1, Nr2f2, Slc17a5, Slco1a1, Chmp5, Folr1, Wbp2, Ubqln1, Tnfsf12, Banf1, Park7, Tnfrsf11b,
Ces1c, Dnaaf9, Dram2, Sorbs1, Kmt5a, Nptxr, Rnps1, Uqcrh, Scnm1, Coa5, Grhpr, Msmo1, Plekha1, Tbca, Hsd11b2, Pdcd6ip, Ube2z, Fads1, Slc22a1, Anpep, Aadat, Eif4g2, Zfp36l1, Psmd4, Mrfap1,
Lage3, Sod1, Hspa5, Tff3, Pdcd7, Sephs2, Atp1b1, Mal2, Pllp, Clu, Pkig, Slc4a4, Gfm1, Slc6a13, Lrp2, Rab11b, Nit1, Cotl1, Scoc, Picalm, Stmn1, Arl15, Atp5f1a, Atp5f1c, Calml4,
Gpx3, Tsc22d1, Ndufs7, Hspe1, Akr1a1, Bzw1, Hexa, Cx3cl1, Retsat, Fbln5, Aspa, Hbs1l, Spats2, Iah1, Ppp1ca, Rnf5, Snx2, LOC103690178, Ammecr1l, Atp5mc3, Gucy1b2, Fbxo9, Acss2, Gdi2, Dus1l,
Pecr, Ncbp1, Dcun1d5, Mif, Snw1, Proc, Atp6v1c1, Ca2, Slpi, Ybx1, Ccni, Cpd, Atp5mf, Cops9, Pdk3, Laptm4b, Ninj1, Tpcn1, Nrep, Dcxr, Hspa8, Manf, Prlr, Glod5, Nap1l4,
Rida, Slc22a2, Fam32a, Cstb, Tpp1, Acsl3, Ndufa5, Camk2n1, Marchf6, Abhd14b, Gclc, Pth2r, Comt, Tsc22d4, Serf2, Oplah, Taldo1, Kmo, Cops6, Ndufb5, Mrps16, Dio1, Psph, Igfbp5, Nfe2l2,
Pklr, Vps51, Top1, Nt5e, C18h18orf32, Mrpl16, Cndp1, Bach1, Cyp2c11, Gatm, Cisd2, Decr1, Id2, Umod, Sat2, Sc5d, Psmd3, Msrb1, Ciao2a, Nr2f6, Dpp7, Selenof, Mrpl53, Slc35b3, Khk,
Selenop, Mrps5, Micos10, Agtrap, Acadm, LOC690109, Palm2akap2, Tacr1, Cryz, Krt15, Ndrg1, Atp5f1d, Mrps33, Hadh, Degs1, Agxt2, Mrpl15, Stard7, Slc45a3, Cxcl16, Cfl1, HIAT1, Mrpl41, Atp6v1a, Mpc1,
Nlrp6, Plac8, RT1-Da, Mrps25, Psat1, Tardbp, Mxd4, Stat3, Cxxc5, Pole4, Wdr1, UGT1A6, Cd74, Sult1c2a, Rab29, Txnl4b, Abhd17c, Slc25a30, Ldhd, Tagln, Rps11, Abcb10, Copg1, Tubb4b, Med25,
Arpc1a, Mrps14, Slc6a18, Mbd3, Slc6a8, Csad, Tmem205, Pxmp4, Sert1, Lrpap1, Pyroxd2, Ddx6, Atp5mc1, Vdac3, Hacl1, Clcn1, Ak4, Hmgn1, Kifc1, Dusp7, Ppp2cb, C13h1orf115, Atp5po, Gc, Zfand6,
Hao2, Flna, Rab5if, Hnmt, Tmem256, Ndufb11, Ppfia4, Acsm2, Apcs, Bsg, Arf4, Cela1, Ggh, G3bp2, Perp, Slc16a1, Krt7, Rps19, Col6a3, Lactb2, Eps8l2, Acat1, Cycs, Ywhah, Bkgd,
Rps17, Tpm4, Ptgds, Rnasek, Fam20c, Rpl6, Ptgr2, Slc7a9, Pabir1, Rnls, Higd2a, Ltn1, Ndufa3, Slc22a18, Akr7a3, Canx
